# LJP008 PC3 24H-methylstat-10

Organism: Homo sapiens
Source: Enrichr library LINCS L1000 Chem Pert
Set type: genes differentially expressed after treatment with a drug or compound
Resource: https://clue.io/

Up-regulated or higher (138):
ABCC1, ABHD4, AKR1B10, AKR1C1, AKR1C2, AKR1C3, ALDH3A1, AMDHD2, ARMCX3, ASNS, ASPH, ATF4, ATP2B1, AVPI1, BASP1, BEX1, BHLHE41, CARS1, CBLB, CCPG1, CDKN1A, CTH, CTSA, CTSL, CXCL3,
CXCL5, CYB5R1, CYP1B1, DAB2, DACH1, DDIT4, DMBT1, DSP, DUSP1, ENO2, FOSL2, FOXO3, GAB2, GDF15, GFPT1, GGA1, GOLGA8A, GOLGB1, GPX2, GREM1, GRN, GRWD1, H1-0, HDLBP, HLA-DQA1,
HMGCS1, HMOX1, HSPG2, IFI27, IGFBP3, IGKC, IGKV1-5, ISG20, JAG1, KRT5, LAMP2, LCN2, LOX, LPAR2, LRP10, LRP4, MAFF, MALT1, MAP1B, MARCKS, MCFD2, ME1, MICALL1, MXI1, NEDD4L,
NEU1, NPC1, OLFM4, PCP4, PDGFA, PDLIM5, PDZK1IP1, PGD, PHF1, PHGDH, PI3, PIK3R1, PLEKHA5, PLIN2, PLPP3, PNKP, PPIC, PTN, PTP4A1, PTPRG, PYCR1, QSOX1, RAPGEF2, RCN1, REEP1,
REG1A, S100A7, S100P, SARS1, SCD, SEC31A, SEMA4C, SERINC3, SERINC5, SERP1, SERPINB1, SFN, SGK1, SIDT2, SLC12A2, SLC2A3, SLC7A11, SORT1, SPINT2, SQSTM1, STC2, SYT1, TCEAL2, TENT5A, TFF1,
TIPARP, TMBIM6, TNPO1, TPP1, TSC22D1, TXNRD1, UCHL1, WDR45, WFDC2, WIPI1, XBP1, XIST, YARS1

Down-regulated or lower (156):
APOBEC3B, ARHGDIB, ASPM, ASRGL1, ATAD2, AURKA, BAD, BIRC5, BMP4, BUB1, C7, CAV1, CCNA2, CCNB2, CDC20, CDK1, CDK14, CDKN3, CENPA, CENPF, CENPU, CEP55, CHEK2, CKS1B, CKS2,
COL4A6, COL5A2, COTL1, CXCL14, CYP3A5, DCK, DDX3Y, DIP2C, DLGAP5, DSCC1, DTL, EEF1A2, EFEMP1, EIF5A, EPB41L2, EPN2, EREG, F3, FABP5, FCER1A, FEN1, FXYD5, G0S2, GARRE1, GINS1,
GINS2, H4C3, HMGB2, HMMR, HOXB2, HOXB6, HP, HPRT1, IFRD2, IGFBP2, IGFBP5, IRF8, ITM2A, KIF11, KIF14, KIF15, KIF20A, LIG1, LMNB1, LOXL1, LSM4, LUM, MAD2L1, MCM2, MCM3,
MCM4, MCM6, MCM7, MFAP4, MGLL, MGP, MPO, MRPS12, MT1E, MT1F, MTHFD1, MUC16, MYBL1, NCAPG, NCAPH, NDC80, NEK2, NES, NMU, NR2F2, NT5E, NUSAP1, PAICS, PBK, PCLAF,
PCNA, PDAP1, PLAT, PLK1, POLD2, POLE2, POSTN, PPP1R14B, PRC1, PSME2, PTMA, PTTG1, PXMP2, RAB40B, RAB5C, RACGAP1, RAD51AP1, RAN, RFC3, RPS4Y1, RRM1, RRM2, SDHB, SHCBP1, SKP2,
SLC2A4RG, SLC35F2, SLN, SMC2, SMC4, SNRPB, SNX10, SORL1, SPC25, STEAP3, STMN1, SUV39H1, TACC3, TBL1XR1, TFDP1, TMEM97, TMPO, TOP2A, TPX2, TRIM14, TRIP13, TTK, TUBB, TYMS, UNG,
VCAN, VPS28, VRK1, YKT6, ZMYM2, ZWINT
